# BRD-A24396574_celastrol_SKBR3_3_h_0.37_um

Organism: Homo sapiens
Source: Harmonizome dataset LINCS L1000 CMAP Signatures of Differentially Expressed Genes for Small Molecules
Set type: small molecule perturbation
Association: gene-small molecule associations by differential expression of gene following small molecule perturbation
Measurement: gene expression by L1000 assay

Increased expression (23):
- DNAJB1 (DnaJ heat shock protein family (Hsp40) member B1)
- IL1R2 (interleukin 1 receptor type 2)
- CDH1 (cadherin 1)
- EPCAM (epithelial cell adhesion molecule)
- RPS4Y1 (ribosomal protein S4 Y-linked 1)
- RXRA (retinoid X receptor alpha)
- COL9A3 (collagen type IX alpha 3 chain)
- DUSP2 (dual specificity phosphatase 2)
- CRISPLD2 (cysteine rich secretory protein LCCL domain containing 2)
- MYO6 (myosin VI)
- 1060P11.3
- ZSCAN18 (zinc finger and SCAN domain containing 18)
- TFF3 (trefoil factor 3)
- PLA2G2A (phospholipase A2 group IIA)
- MMP12 (matrix metallopeptidase 12)
- HCAR3 (hydroxycarboxylic acid receptor 3)
- DDIT4 (DNA damage inducible transcript 4)
- HMOX1 (heme oxygenase 1)
- OLFM1 (olfactomedin 1)
- NOTCH1 (notch receptor 1)
- UCHL1 (ubiquitin C-terminal hydrolase L1)
- CDH3 (cadherin 3)
- EIF1AY (eukaryotic translation initiation factor 1A Y-linked)

Decreased expression (33):
AHR, APOA1, ATM, CCL2, CDC25B, CDKN2A, COG7, CPE, CX3CR1, CYP51A1, EIF5, EIF5A, EPHA3, GUSBP3, HMGCS1, IFI44L, IFI6, IKZF1, LCN2, LGALS1, MSMO1, NFKBIA, NR3C1, PEG10, PNMA2,
PPP1CB, RNASE6, SERPINB2, SERPINE2, SGCB, SGCE, STAT1, TIMP1
